Organism: Homo sapiens
Source: CM4AI KOLF21J CRISPRi Gene Perturbation Atlas, Harmonizome

Up-regulated genes (245):
TAS2R10, CSF3R, CCR3, ZBED6, S100G, RTN4RL1, SPDYE11, MAPK11, SCART1, UNC13C, COPZ2, CLIC5, FBLN7, NUDCD2, PPOX, GPRC5A, TMPRSS11F, ITGB7, POTEF, NIPAL4, PRG4, CRB1, TCIRG1, CCS, GH2,
MYOZ2, NT5C1B, TBC1D4, IRF7, PLIN1, MGAM, UBC, AGMO, INSRR, PLEKHA7, VNN2, SYT15, FOXN4, TRIM8, RAD21L1, SPEM1, CYP3A43, ITK, ANO3, DYNLL1, LOXL4, SPATA18, HIGD2B, TNS4, EOMES,
ZBTB9, ADRA2B, PREPL, TMEM229A, DNAI7, PDE6C, ZNF98, CRYGN, SLITRK6, PPIH, GLRA3, GJD2, GSTT2B, LOC107986837, PABPC1L2B, XPNPEP2, PCDHGA2, LGALS2, RORC, DUT, RUFY3, OR9H1, C12orf42, PROZ, SDR16C5,
IL5, EDN1, BANF1, RGS21, CABP5, GIN1, PRKD3, CETN3, MS4A10, TPPP3, EHF, ALB, RAD9B, ITGAD, IL12A, SGK2, GJB6, MYLK2, C11orf86, MLIP, PCDHGA7, CACNG1, MEIKIN, RASL12, NLRP8,
GSDMA, GNG8, CXCR6, UBE2V2, FSHR, SLC6A2, LPAR5, MFSD2A, SLC6A3, JAG2, ASCL5, CD274, PRSS57, NCF2, CHST10, CHST12, HPX, TIGD3, SOHLH1, SCN10A, BRF2, AHSG, XKRX, NUTM2D, PLCD4,
C19orf47, TMIGD2, STMN1, CPO, FGF18, PRDM4, ZNF382, WFDC13, ARHGAP15, AKR7A2, ANKRD31, KCNK15, CUX2, PDE6A, MARVELD3, PROKR1, KLF12, NR0B1, MBOAT1, PRSS53, NDUFS4, C9orf152, TBXA2R, BRINP2, UBE2D1,
FGF7, BDP1, NCBP2, EGR2, RTBDN, MMP12, KLK7, KIF12, EPX, AGR2, RS1, PLA1A, CHCT1, IL21R, IL18R1, DONSON, NMBR, DHRS2, GATA1, ARMC12, PALMD, ELFN2, GATA4, BLNK, ADGRG3,
MASTL, ASDURF, B3GNT3, PRDM12, CHAMP1, ARHGAP20, GPR150, CCR7, LGSN, MINAR2, SLC30A4, RBM26, UBA7, KRT17, ARMCX6, RABEP2, LRRN4, CHTF8, FBXO40, ABCD2, CCN6, CIMAP1A, DLX4, ITSN1, DEFB109B,
BTN3A3, PLCD3, H3-3B, TMEM235, CMTM5, TEX19, CHRM4, MEP1B, CCDC116, BIN3, TPH1, PRR22, HUS1B, CHAD, RFPL1, BHLHE40, AXDND1, DOC2B, PCDHB6, AKAIN1, NEU4, C10orf62, DDC, FZD1, ZNF692,
PCDHB12, PCARE, FBXL4, C22orf39, FGD2, CD96, HTR6, RHOXF2, EIF4E1B, FAM135B, OR51I2, SLC6A12, PAGE2B, LGR5, TEX29, ARL14EPL, ST8SIA4, TPSB2, MSMP, GBA3

Silenced gene: TMEM39B
